Silenced gene: PNPLA3
Species: Homo sapiens
Database: CM4AI KOLF21J CRISPRi Gene Perturbation Atlas, Harmonizome

Up-regulated genes (227):
ADAD2, ADAM8, ADAMTS4, ADAMTSL5, AGTR1, AKAIN1, ALDH3A1, ALG1, ANGPTL3, ANKRD30BL, ANO6, AQP7, AREG, ASB4, ASPG, B3GNT6, BAG1, BCL2L15, BZW2, C12orf43, C8orf74, C9, CA9, CALCA, CARD16,
CBY2, CCDC17, CCDC179, CDC37, CDHR5, CDRT15L2, CFHR3, CGA, CHIT1, CIMIP3, CLEC4D, COL13A1, COL19A1, CTXN3, CYP2A13, CYP2A6, DAP3, DCTN1, DDN, DDX53, DNAI7, DNAJC17, DPY19L3, DSTN, EDAR,
EDN2, EPHB3, ERCC6, ETS1, EXOC1L, FAM135B, FAM180A, FAM186A, FBXO40, FCER2, FGF16, GBP6, GCSAML, GFI1, GGN, GJA10, GNB5, GNLY, GPR137B, GPR171, GUCY2F, GYPB, H4C7, HAS1, HBM,
HEY1, HNF1B, HNRNPC, HRH1, IL10RA, IL12RB1, IL1A, IL6, INSM1, ITIH6, IZUMO4, KCND3, KHDC3L, KIF27, KLF1, KLHL35, KNDC1, KRIT1, L3MBTL3, LHFPL7, LMOD3, LOC124906892, LRRC55, LRRC71, LRRC72,
LRRIQ4, LRRN4, LTBR, LY6G6C, MAGEB17, MAMDC4, MCM6, MEIG1, MELK, MISP, MOV10L1, MROH2A, MRPS27, MS4A4E, MSC, MUC17, MYO1A, MYOC, MYRFL, NAPSA, NLGN2, NOX1, NR4A3, NRROS, NXPE4,
OLFM2, OPN5, OR2A25, OR2B6, OR52N2, OR8D4, ORM2, P2RX7, P2RY2, P2RY8, PAG1, PATE2, PAX8, PCDHB11, PDF, PET117, PGR, PIP, PKP1, PLEK2, PLGLB1, PNOC, PNPLA1, POPDC3, POSTN,
POTEJ, PRB4, PRNP, PRR15L, PRR22, PRRX1, PRSS33, PSEN2, PSMA8, PSORS1C1, PTGER2, RABL3, RCN1, RGS11, RGS21, RNASE4, RPS26, RTL9, SBK3, SCEL, SCGB1A1, SCYL1, SEC24D, SERPINA10, SH2D1B,
SH2D4A, SLC24A5, SLC25A2, SLC7A4, SMIM31, SMLR1, SNRPE, SOX4, SPAAR, SPDYE11, SPMIP11, SRD5A3, SSTR1, STPG3, STXBP5L, SULT2A1, TBC1D26, TCAF2, TEDC2, TENT5C, TEX10, TEX53, TFAP2A, TGM2, TIFAB,
TM4SF20, TMEM132E, TMEM151A, TMEM179B, TMEM191B, TMEM59L, TMPPE, TNFRSF11B, TP53RK, TRIM29, TRIM55, TRIQK, TRMO, TSPYL6, TUBB4A, UBB, UBE2NL, USP26, VTN, WFDC1, XKR3, XKR7, YTHDF3, ZAR1, ZNF157,
ZNF366, ZNF703
